CDK1.CDK2.CDK5.CDK6 CVD001 HEPG2 24H:BRD-K07762753-001-03-6:50
Homo sapiens, KEA3, L1000FWD kinase drug targets library

Content: genes that change under drugs that target the kinase (L1000)

Genes (465):
WEE1 VGLL4 EPCAM S100A6 RHOB BZW2 SCARB2 SESN1 MT1H PDE4DIP CEMIP2 RNF41 CTBS ACOT9 RNF43 PLAGL2 HOXA5 RRP12 CHSY1 GLUL MED17 ARID1A SPINT2 TPM4 IL2RG
FEM1B HERPUD1 WFS1 AIF1 RNASE3 GLUD1 VCAN SMAD7 RASL11B MYLIP ASS1 ALDH7A1 AZU1 TBL1X TFF1 DES IGFBP7 MORC4 CDC25A DDIT4 KLHL21 NRIP1 TBX3 NET1 TLCD3A
SLC19A2 COCH DACH1 HLA-DQA1 DPP4 TSKU SERPINI1 FCER1A EIF5A TIPARP TM2D3 BTBD3 TOX3 MARCKS KLHL9 ATP6V1E1 S100A8 WASHC4 CA1 ATMIN ZCCHC24 TSC22D2 RNF139 ZBTB18 FGA
TNFRSF10B MGAT2 DUSP5 KCTD12 RCAN1 CLEC3B IFI16 SCGB1A1 HDAC4 ZNF292 BCL6 CA12 CDK5R1 DDX52 CGRRF1 ZBED5 CCNG2 HPGD SEMA3A SLC30A1 SMAD3 PECR DSP CEBPA IGHA1
FOXJ3 IFI27 PACSIN3 SLC38A2 ARIH1 ANK3 EIF2AK3 SCPEP1 ADD3 LRIF1 TNF EPHA3 TGFBR3 MAP3K4 AKAP12 LAP3 ATP2A2 PRPF4 NGDN LIPG SMAD1 REEP5 PRDX2 FGG SNIP1
CFHR2 SLC38A1 COL5A2 SUMO3 KAT6A SERTAD3 BST2 SUSD6 TPSAB1 SH3GLB2 GPRC5B ITGA6 MCM5 LAMB1 ACP5 LDLR RNF6 SLC35E2B SLC35A1 CTSE NMU SLC20A1 CEP350 ADK TACC1
PABPC4 INHBE ISYNA1 DCN LONP2 FAR2 COL1A2 SERPINB5 DCT PLVAP RASGRP1 NEBL SNHG14 FEZ1 IGF1R ALDH1A2 BID WFDC2 LY86 RERE GC KAZN PLAGL1 SLC33A1 MS4A1
AMD1 MYH11 STK39 DNAJB6 MAP2K6 TRIB2 MAPKAPK2 KRT4 CEP70 SLC7A11 TRAF4 KDM4B SERPINA1 CFLAR SLC6A8 RNF111 ZNF266 PFKL ZBTB1 PLPPR4 AHSP MIR22HG CLIC5 REG1A PDLIM1
HEXIM1 SLC25A36 SLC5A3 POLR1C ARHGEF3 PSENEN RRAGC SULF1 TCN1 IER5 ADCY9 TRIB1 AGPAT5 AREG CLDN7 ENAH CAT YWHAE GOLGA8A H3-3B CFB TMPO RPS11 IL6ST SERPINE1
NPTX1 DUSP7 JAG1 AKAP13 DNASE2 IRS2 SLC27A6 IPO13 SCGB2A1 PAICS RXRA KHDC4 KLF6 HBD MARCKSL1 ASXL2 MT1X LSG1 PHIP RGS4 STOM ID2 RBM15B APOBEC3G SFRP1
UBE3C EMX2 SERPINB2 POLR2E YTHDF1 BTG1 HOMER2 DAP ZBTB11 IER3 SS18L1 ADNP GCNT1 RAB29 IGFBP2 ADGRF5 RNASE2 AGXT MYC MAT2A CCDC28A CHI3L1 MAPK6 CDH1 PON3
CLDN10 CDC45 RGS10 COL1A1 NFIB CP OLFM4 ALDH1A3 COL6A1 FOXO1 SLC25A44 TGFBI NID2 TBL1XR1 GK FAM13A URB2 FEZ2 CANT1 BHLHE40 CDA EPB41L4B NFKBIA CLP1 CES1
NCF4 CHST1 DNAJB1 THUMPD1 COL2A1 MAFB ALCAM MAP7 CD24 ID1 MAGEA3 SRD5A1 ERBB2 CD59 MCL1 TGM2 SERPINA6 CHST15 CEBPB DEFA5 PSPH TDO2 HPX IFI44L EZR
XPNPEP1 TRIB3 ZFP36L1 GPC3 GGA1 PALLD MKNK2 DUSP6 TOB1 CRYBG1 FASTKD5 PTGS1 ABCB6 CA2 FCGR3B AHR ARHGAP15 IRF8 TAF1D IP6K2 CPM EMP1 CFH MUC5B SET
TFR2 TRAM2 AKR1C1 TIMP3 MT1E BAMBI NXN COL3A1 TNFAIP6 ADO CHN1 PNMA1 ANO10 VAMP1 TBC1D31 ORM1 GSPT2 UCP2 ITM2A MAGEA6 CDKN1B NACC2 TFB2M ERAP2 LPAR2
C1S MAGEA12 PTBP1 MYOF RAD51C JMJD1C ID3 IRF7 NIBAN1 N4BP2L2 PRUNE2 ANPEP SOX9 ITGA4 BLCAP CORO1A MOXD1 ISG20L2 EXOSC4 BASP1 GSTM3 ANXA1 TAGLN2 AGT MSX1
MACROH2A1 KCNJ2 GPX2 RLF GFOD1 CXCL14 UTP25 TOB2 HOXC6 DEFA4 PMP22 TGFBR2 ARID4B SDC2 BTG2 PCBP2 GSDME AQP3 PCOLCE2 TSPYL1 THBS2 KDM2A LEMD3 CPA3 SYNGR1
CCDC86 MOCS2 S100P HES1 FERMT1 ZFP36L2 RNASET2 IGLV3-19 UGCG KMO NFIL3 CSF2RB FRYL CST3 TAX1BP1 EIF5 CHIC2 TSPAN13 LOXL2 COBLL1 ACTR2 WWOX KLF10 PUM1 ECM1
CSRP2 SOX4 PAPSS2 CDKN1A FBXL5 SRGN PCK1 ESRP1 COL21A1 POSTN IDO1 MS4A6A DPYSL3 COL6A2 MS4A3
